Apela Feedback P53-Mediated Iii GSE62378 1
Mus musculus, Enrichr library RNAseq Automatic GEO Signatures Mouse

Study: GSE62378
Set type: genes differentially expressed between conditions of a GEO RNA-seq study

Up-regulated or higher (250):
1700056E22Rik, 4930524J08Rik, Grp, Aanat, Abca1, Abcc6, Acer3, Actl7b, Acy3, Adcy6, Adcy7, Adrb3, AI182371, Akr1d1, Ankmy1, Ankrd34b, Aox1, Arhgap24, Arl11, Art5, Artn, Asphd1, Asprv1, Atxn1, B3galt5,
B3gnt4, BC021891, Bicdl2, Cacna1i, Cald1, Capstert, Casr, Cd2, Cda, Cdcp1, Cdh3, Cdkn2b, Cebpb, Cfap43, Cfap52, Cfc1, Chdh, Chpf2, Chrna5, Chst14, Cilp, Clca1, Cldn10, Cldn6, Cobll1,
Coro6, Cpxm1, Cryga, Ctns, Ctsd, Cuedc1, Cxcl10, Cxcl16, Cxxc4, Cyp26b1, Cyp2j9, Cyp46a1, D630003M21Rik, Dbx2, Dlk2, Dpep2, Duoxa1, Dusp15, Dusp2, Duxbl1, Rho, Efcab8, Efr3b, Egfr, Egr1,
Elovl1, Emp3, Entpd1, Fam161a, Fam174b, Fam20c, Fam43b, Fam89a, Fam8a1, Fgf22, Ficd, Fos, Fosl1, Foxe1, Foxn4, Fscn2, Fut4, Fyb1, Gaa, Gabra5, Gfod2, Gm10288, Gm13233, Gm14537, Gm17455,
Gm42420, Gm44911, Gm45062, Gm8093, Gm9790, Gmip, Gpha2, Gprin2, Gsdma, H2-T27, H2ac19, Hba-a1, Hcn4, Hepacam, Hic1, Cpd, Homer3, Hspa1a, Hspb3, Htra4, Ifitm10, Igtp, Il4ra, Irag1, Itm2c,
Jph2, Kbtbd13, Kcnc4, Kcnj15, Kcnk12, Kif27, Klhl10, Krt13, Krt7, Lefty1, Lif, Ly6c1, Mfap2, Mfap4, Mid2, Mlkl, mt-Co2, Mzb1, Nacad, Nfatc1, Npc1l1, Nppc, Nrap, Nrip3, Nudt7,
Nudt8, Oas1f, Orai2, Ostm1, Pbxip1, Pcnx2, Pde1b, Pdrg1, Pdzrn3, Pigf, Phf11c, Pik3r3, Pilra, Pld4, Plec, Plpp6, Pnoc, Pomt2, Ppp1r3d, Prima1, Procr, Prr35, Prss22, Prss45, Ptgr3,
Ptprn, Rad51d, Rdh5, Relt, Retsat, Rflna, Rhbdl3, Rln1, Rnf186, Rom1, Rprml, S100a3, S1pr3, Sack1f, Sack1g, Scnn1a, Sdc1, Sdr42e1, Sec14l2, Selp, Serinc3, Serpina3n, Serpine2, Sfn, Sfrp2,
Sgca, Shisa5, Slc10a4, Slc12a3, Slc16a10, Slc26a2, Slc2a10, Slc35e4, Slc36a2, Slc38a8, Slc43a2, Slc6a13, Slitrk4, Smarcc2, Spag4, Spata21, Srsf12, St3gal5, Stab1, Stab2, Tap2, Tbc1d30, Tceal6, Tcn2, Tdpoz9,
Tk2, Tmem132a, Tmem179, Tmem184c, Tmem198b, Tmod1, Tmub2, Tnfrsf13b, Tnfrsf1a, Tnfrsf9, Tor1b, Tram1l1, Trim47, Trim50, Ube2u, Ugt1a6a, Vamp5, Vash2, Vkorc1, Vopp1, Vwa5b2, Wnt8a, Zbtb47, Zfp133-ps, Zmynd12

Down-regulated or lower (250):
Actr3, Akap12, Akap19, Akirin2, Aldh18a1, Aldoa, Amd1, Ankrd28, Anln, Apobec3, Arhgef39, Ark2c, Asns, Atf4, Atic, Atp6-ps, Aurka, Azin1, Bcat1, Bcl3, Bmp4, Bora, Bub1, Cacybp, Cand1,
Caprin1, Ccnb1, Ccnb2, Cd59b, Cdc20, Cdc25c, Cdc42ep4, Cdc5l, Cdca2, Cdca8, Cdk1, Cenpa, Cenpf, Chac1, Ckap5, Cks2, Cmah, Cnbp, Cnn3, Cripto, Ctbp2, Cwf19l2, Dbf4, Ddx11, Ddx17,
Ddx18, Ddx3x, Depdc1a, Dhx15, Dlc1, Dmtn, Dnajc21, Dnmt3l, Ect2, Egln3, Eif1a, Eif4a2, Eif4b, Enah, Eno1, Eno1b, Enox1, Epop, Eras, Espl1, Etaa1, Etv5, Fam169a, Fbxo15, Fbxo5,
Fgf4, Foxd3, Fzd5, G2e3, G3bp2, Gabbr1, Gabpa, Gdi2, Gfod1, Gm10359, Gm12671, Gm12696, Gm15459, GM28285, Gm28661, Gm6430, Gm7367, Gm8355, Gm9531, Gnl3l, Gtf2a1, H2bc23, Hcfc1, Hells, Hk2,
Hmces, Hnrnpc, Hnrnpd, Hnrnpdl, Hnrnpf, Hnrnpr, Hnrnpu, Hspa8, Hspbap1, Hyls1, Ibtk, Ilf3, Impa2, Ino80, Rif1, Jade1, Jarid2, Kdm3b, Kdm5b, Khdc3, Khdrbs1, Kif18a, Kif20a, Kif20b, Kif22,
Kif23, Kif2c, Kit, Klf15, Klhl13, Kpna2rt, Lactb2, Lap3, Lars2, Lef1, Lin28a, Lmnb1, Mex3a, Mgat3, Miip, Mki67, Mkrn1, Morf4l2, Mov10, Mtf2, Mthfd1l, Mycn, Myrf, N4bp3, Nampt,
Nanog, Ncapd2, Ncoa3, Nde1, Ndrg1, Nectin2, Nek2, Neurog3, Nrf1, Nfib, Nlrp12, Nopchap1, Notch4, Nr0b1, Nr5a2, Nusap1, Nxph4, Pcdhgb5, Pdha1, Pdk1, Peg10, Pfkp, Pif1, Pim1, Pim3,
Pimreg, Pkm, Plk1, Pprc1, Prc1, Prdm14, Prr11, Prrc2a, Qki, Rabggtb, Racgap1, Rad21, Rad23b, Rbm39, Rbpj, Rcor2, Rest, Rmnd5b, Snurf, Sall1, Sall4, Seh1l, Senp3, Sephs1, Setd5,
Setx, Sgk1, Sgo2a, Sinhcaf, Slc25a2, Slc25a5, Slc28a1, Slc29a1, Slc2a1, Slc2a3, Slc39a10, Snx5, Spin1, Syncrip, Tars1, Tdgf1-ps1, Tent4a, Terf1, Tet1, Tet2, Tmem235, Tmpo, Tnfsf12, Tpx2, Trim28,
Trim59, Trim71, Troap, Tuba1c, Twf2, Ubald2, Ube2d3, Ube2s, Ubr5, Uck2, Upp1, Usp9x, Utf1, Wapl, Wdr43, Wdr5, Ywhaq, Zbtb44, Zfas1, Zfp42, Zfp428, Zfp462, Zfp57, Zfp710, Zfp773
